# Norepinephrine-1.75 mg/kg in Saline-Rat-Heart-3d

Organism: Rattus norvegicus
Source: Enrichr library DrugMatrix
Set type: genes differentially expressed in rat or human cells and tissues after a compound
Resource: https://ntp.niehs.nih.gov/drugmatrix/

Up-regulated or higher (305):
Abi3bp, Acta1, Actn2, Adam15, Adamtsl4, Adora3, Alas2, Aldh3a2, Anp32e, Anxa1, Anxa5, Aoc3, Ap1s2, Ap2m1, Apoe, Arf4, Arid2, Arl6, Atp1b1, Atp5mc2, Atp5mc3, Atp6ap2, Baat, Baiap2, Banf1,
Bfar, Bgn, Bhlhe41, Bri3, Bzw1, Bzw2, C1qa, C1qb, C1qbp, C1qc, C2, Calm2, Capg, Casq1, Cavin3, Cblb, Ccdc80, Ccl6, Cd14, Cd53, Cd63, Cdc42, Cdipt, Cdk11bl1, Cdkn2c,
Chmp5, Ciao2b, Cib1, Cisd1, Clec4a3, Clns1a, Cltc, Clu, Cnp, Cnppd1, Col1a1, Col4a5, Col5a1, Col6a1, Col6a3, Cops4, Cr1l, Csrp3, Cstb, Ctla2a, Ctsf, Ctss, Cycs, Dab2ip, Dcn,
Dennd5a, Dgat2, Dkk3, Dlat, Dsp, Dstn, Dynll1, Ece1, Eif4ebp1, Eln, Emc10, Emc3, Enc1, Fam111a, Fam174a, Fat1, Fbln2, Fcgrt, Fcna, Fez2, Fgl2, Fhl1, Fkbp1a, Fkbp5, Flna,
Fstl1, Gabarap, Gask1b, Gda, Get4, Gfpt2, Glmp, Glod5, Glul, Gmfg, Gpc1, Gpcpd1, Gpnmb, Gpx3, Gpx8, Gstp1, Gusb, Herpud1, Hmga2, Hmgn3, Hmox1, Hprt1, Hspb6, Hspb7, Htra1,
Htra3, Hypk, Iars1, Ifngr1, Inha, Inhbe, Itgb1, Itgbl1, Itm2c, Itpa, Itpr3, Ivns1abp, Jam2, Jup, Kank1, Kdelr2, Klhl41, Pnp, Ldb3, Ldha, Ldhal1, Lgals1, Lgals3, Lgals3bp, Lmcd1,
LOC100125365, LOC120101643, Loxl1, Loxl2, Lrp1, Ltbp2, Lum, Lypla1, Lyve1, Lyz2, Maged2, Mfap5, Mfn1, Mgp, Mlip, Mrpl28, Mrpl54, Mrps7, Mypn, Ndel1, Ndufb11, Nedd4, Nlgn2, Npc2, Npm1,
Nptn, Nrbp2, Osbpl9, P4hb, Pabir1, Palm2akap2, Pcolce, Pde2a, Pdk4, Pdlim1, Pdlim3, Pdlim5, Pdp1, Pecr, Pfdn1, Pgam1, Plat, Plod2, Pmp22, Pnpla2, Popdc2, Postn, Ppfibp1, Pphln1, Ppp1cb,
Prelid1, Psma6, Ptgis, Pttg1ip, Rack1, Ramp2, Rapgef5, Rarres2, Rbbp7, Rbp1, Rcn3, Rexo2, RGD1309362, RGD1561181, Rgs2, Rheb, Rhoc, Rnase4, Rnf19a, Rpl10, Rpl10a, Rpl39, Rpl6, Rps10, Rps15,
Rps19, Rps3a, Rps7-ps20, Rps8, Rpsa, Rraga, RT1-DMb, Rtn4, S100a4, Sdcbp, Sdhd, Sec11a, Selenop, Selenow, Serp1, Sf3b2, Sfrp2, Sh3bgr, Slc16a1, Slc25a3, Slc40a1, Sln, Snw1, Snx3, Snx33,
Snx5, Sorbs1, Sorbs2, Xdh, Sox18, Sparc, Sparcl1, Spp1, Spsb1, Sptbn1, Ssr2, Stard7, Stat3, Stt3b, Sulf2, Sult1a1, Tacr1, Tagln, Tagln2, Tceal9, Tcp1, Tcp11l2, Tfam, Tgm2, Thbs4,
Timp2, Tmed10, Tmed9, Tmem100, Tmem50a, Tmem50b, Tnc, Tnfrsf12a, Tns1, Tpm2, Tppp3, Tpt1, Tspan12, Txn1, Tyrobp, Uba2, Ubl3, Ucp2, Ufsp2, Uqcrh, Urod, Use1, Usp18, Vamp5, Vim,
Vps51, Wls, Xab2, Ywhah, Zfp36l2

Down-regulated or lower (294):
Lamtor2, Irf2bpl, Ndufaf3, Ndufaf8, Slc25a4, Mfn2, Etf1, Egln1, Fth1, Ets1, Kmt2b, Pnrc1, Mrps16, Mpc1, Sdhb, Crat, Hspa5, Mrpl45, Rb1, Uqcrc2, Vegfb, Napa, Trim72, Mavs, Atf3,
Mrpl30, Slc38a2, Tcea3, Apoo, Ndufa5, Cryab, Acyp1, Acadm, Naxe, Pkdcc, Cavin2, Fam162a, Hrc, Ppp1r3c, Isg20l1, Amfr, Pccb, Ndufv2, Mlycd, Nrep, Mrps14, Tfrc, Ndufs2, Rbpms2, Vdac2,
Snapin, Rrad, Nptxr, Btf3, C20h6orf136, Nsmce1, G0s2, Cav1, Src, Coa5, Myl3, Gypc, Fhl2, Sert1, Timm21, Fahd2a, Scp2, Psmb7, Dram2, Tmem82, Mrps35, Mef2a, Asic3, Brd2, Ndufa10l1,
Cidea, Bag3, Msmo1, Acadl, St3gal6, Pacsin2, Plxnd1, Gja1, Eif5b-ps1, Shank3, Hikeshi, Klf4, Cox17, Me3, Sod2, Eci3, Xirp1, Cavin1, Lrrc4b, Gipc2, Cox7a2l, Bola3, Slc4a3, Bola1, Txnip,
Ola1, Mrpl11, Ldaf1, Vegfa, Mtus1, Csde1, Lrpprc, Acss2, Bmal1, Habp4, Grpel1, Pxmp2, Acads, Lias, LOC685548, Mims1, Atp5mc1, Mrpl43, Acot13, Ndufb10, Mdh2, Ndufs7, Cdc5l, Ckm, Atp5f1d,
Decr1, Trim63, Hk1, Rpl32, Slc35f5, Mrps30, Cmbl, Tmcc2, Macrod1, Atp5f1a, Rpl12, Mrpl42, Btg2, Nudt3, Afg3l2, Lhfpl6, Tbca, Snn, Babam2, Mrps24, C1h19orf81, Pdk1, Septin4, Ddx1, Mrpl32,
Ndufb8, Slc12a7, Bag6, Psma4, Mrpl16, Phlda1, Mrps23, Serbp1, C10h17orf58, Rd3l, Acaa2, Sgcb, Smad5, Penk, Ndufb5, Phldb1, Depp1, Suclg1, Ehd2, Mrps31, Fech, Atp5pb, Cs, Bckdhb, Dnajc15,
Echs1, Clpp, Srsf5, Bsg, Tnni3, Phospho1, Btbd1, Gnb1, Micos10, Pcbp1, Ttc1, Pdcd6ip, Samm50, Fabp4, Ibsp, Ivd, Hadhb, Nop58, Tsen34, Fos, Obscn, Retsat, Itgb1bp2, Cox8b, Hhatl,
Trap1, Pmvk, Clic5, Qki, Coq10a, Churc1, Mcrip2, Dlc1, Ltbp4, Pklr, Rps6, Rangrf, Mccc1, Lix1l, Pkp2, Ppp1r18, Kcnt1, Mcee, Agl, Nap1l4, Dennd2b, Etfb, Itga7, Mrps18b, Ndufb7,
Psmb3, Chchd3, Acadvl, Mrpl4, Ccdc47, Ddit4l, Kgd4, Nnt, Akt2, Pgk1, Hadh, Alas1, Ldhb, Fmc1, Arl8b, Cox7b, Ugp2, Dhrs7c, Acsl1, Abra, Apln, Nme2, Ier2, Mrps9, Rbm18,
Plpp7, Kiaa1191, Tmem134, Dusp8, Timm17a, Rps20, Ccng1, Araf, Mmp15, Mrps25, Mybpc3, Trim35, Arhgap21, Slc6a8, Zfp36, Fblim1, Acat1, Igfbp5, Atp5po, Psme1, Cox10, Tpm4, Prp2, Cops9, Hspe1,
Ppargc1a, Tmem126a, Ybx1, Polr2i, Nexn, Spop, Plcg1, Psmc2, Clpx, Tpm1, Armc10, Akt1, Gadd45gip1, Mrpl41, RGD1561117, Tmem38a, Spink8, Rnpep, Ppp1r14c
